Gene set: CRCGN014_HEPG2_24H:I22
Species: Homo sapiens
Database: Harmonizome dataset Carcinogenome Chemical Perturbation Carcinogenicity Signatures
Description: tris(2-chloroethyl) phosphate 40.2 um perturbation at 24 h in HEPG2 (Carcinogenome)
Set type: small molecule perturbation
Association: gene-small molecule perturbation associations by differential expression of gene following small molecule perturbation
Measurement: gene expression by L1000 assay

Increased expression (20):
LCN2, NOL3, HERC6, EPHB2, ADGRE5, SMIM40, ABCC5, MYLK, CBR3, TATDN2, P4HTM, XPNPEP1, NMU, NOSIP, JADE2, NUSAP1, CHN1, PCCA, STXBP2, HERC5

Decreased expression (17):
PCNA CDKN1B TRIB3 IARS2 GNAS HMGCS1 EIF5 YME1L1 MAPK13 SLC7A5 ZNF586 TLR4 ADGRG6 DDX3Y ILF2 ATRN ZNF219
